Organism: Homo sapiens
Source: Enrichr library L1000 Kinase and GPCR Perturbations
Set type: genes differentially expressed after knockdown, knockout, mutation or overexpression of the named gene
Resource: https://clue.io/

Up-regulated or higher (300):
NFATC3, RPL7A, DDO, PCDH11Y, SLC2A4, MYO7B, APC, ST8SIA5, IFNA8, APEX2, FAM13C, TBC1D10B, CARF, ANGEL2, PTPRJ, TAS2R7, GPR107, FOXE3, TTLL5, BAIAP2L2, LRTM1, ZNF214, EEF1A1, PHLPP1, TAF4,
AGBL3, ZNF81, PYHIN1, CIITA, LOC100505960, GRM8, RBM26, ZNF362, GPX5, STAMBPL1, SLC25A30, RAB3GAP1, TSBP1, PPARA, ADAMTS6, TAPT1, ZBTB3, EDDM3B, COPS7B, MRTFA, CFAP46, ZNF157, LOC100287483, TRAPPC10, POU2F1,
TRPC5, ZNF460, KRTAP1-3, SMIM2, PPEF2, FAM204A, COL4A4, VHL, RFX1, SLC34A1, PRO2012, RAB40A, MED14, ATXN3L, MTRF1L, TAS2R16, KRT36, CCDC144A, ALMS1, KRTAP2-4, CNTNAP3B, IGH, SPICE1, GFOD2, PLA2R1,
PDE12, SCAF4, RPS2P45, RPL32, KLHL18, ZFP2, SNX29P2, MTMR3, GCM2, ATAD5, GARNL3, TLL1, HS3ST3B1, FAABTP, ID2B, ZNF440, PCDH11X, ADGB, SCN11A, AP4E1, IFNA5, GP6, KPNA1, CFAP43, AKAP5,
CYLC2, N4BP2L2-IT2, OR10H2, FAM90A1, RFX3, FETUB, PLEKHA2, OR3A2, RPL19, RPS18, MYCNOS, PTH, ZBTB33, CRISP1, MGC12488, RFPL3S, AMELX, ACOXL, TRMT44, EDDM3A, RPL23A, FCGR1A, TAS2R4, SLCO1A2, PAWR,
NIPSNAP3B, NCOA2, KRTAP9-9, SENP6, ATF7IP, SCN8A, FAM135A, OPRM1, CTAGE1, PRO2964, FAM224A, COL4A3, PKD2L2, RPL37, HRH4, NF1, KIF26B, GNRH1, MBD2, LATS1, DCAF13, LOC1720, OR2S2, OR2F2, KRTAP5-9,
GPR135, DMC1, ZFP30, THNSL1, NRDE2, ZXDB, CFAP68, PAPOLB, LRRC37A4P, CYP2U1, SOX12, IFNA14, LINC00837, USP34, SLC4A10, ANKLE2, POLR2J4, KCNK13, BTBD7, RPL41, SPIDR, ETV3, UNC93A, SEMA3D, MBTD1,
RPS24, SIRT3, MGC4859, IFNA1, RARS2, PCNX2, ZNF44, CERNA1, LCOR, LOC100127886, DIAPH3, CDH20, BSDC1, LOC57399, DNAJC4, ZNF780B, RPS4X, RTF1, MCF2, CES1, KIAA0087, PDE6C, FSTL4, KNL1, URB1,
LINC00115, AMBRA1, ZNF355P, PCDHB17P, UNC5C, RPS10, SP4, NSUN7, REPS1, TAS2R14, RREB1, DBF4B, UBQLN4, ZNF287, EPB41, OR2W1, SLC35F5, PURG, KLHL4, CEP152, ZC3H7B, IKZF2, ANKRD36BP2, WNK1, TPT1,
PIWIL1, GPR85, RCOR3, RAVER2, MGC13053, AKIRIN2-AS1, VEZT, USP2, NPVF, KRTAP4-7, GON4L, TSGA10, ZNF471, ADAM3A, TEX12, SEC14L4, MCF2L2, RPL9, TECTA, ZNF16, HNRNPA3P1, ZNF254, ZNF492, DKFZP434C153, DYM,
GPC1, ADGRV1, CLCA3P, LRRC40, RPS28, CCNT2, TAS2R13, ZBED4, CPEB3, SPO11, MLNR, MTCL2, RPE65, PCDHGB6, LRP2BP, NAA40, PPP1R3A, LOC100131298, SPATA31F2P, NOX3, MGAT4C, GRIN2B, OR2J2, ZNF674, DCAF1,
LOC647070, PRDM2, CAPN11, RPS27, EPB41L5, SLC35F2, IFT54, PHF14, SNAPC4, SBNO1, FKRP, ZNF613, USP29, PAPOLG, FGF22, IMPG1, MSH4, CDY1, IRGQ, TTTY2, HEXA-AS1, RPS14, PROZ, MAGEB4, TUT4

Down-regulated or lower (300):
MED8, KLK15, RAB3IL1, ARR3, MAP3K19, STX2, CD6, GTF2H1, SIRT5, FOXH1, ADAMTS8, CDX4, MMP25, UTF1, PYGO1, MAPK9, CYREN, SRR, PIWIL2, GJA8, SMAD9, MYL10, CPLANE2, SYT2, MTMR8,
TAFAZZIN, GP9, SRPX2, MUTYH, GPR173, FGF6, HTR4, H2BC15, CHRNA6, GHRHR, CRYGC, BRCC3, LENEP, HGC6.3, GOSR2, EFR3B, SGCD, IFNA6, XRCC4, KRT8P12, CCDC70, PRAMEF11, DCAKD, OSM, MTHFR,
FAM153A, EEF1AKMT2, RGR, HLA-DRB4, FNDC8, SLC49A3, ADRA1D, BCL2L10, LOC100130741, BUB1, NOS1, NFU1, GRM1, GADD45A, FGF5, CARD10, ATXN7L1, SLC22A14, LY6G6E, SCAND2P, TPSG1, PSG11, HMGCL, LOC80054, TMEM238L,
API5, FRMD1, ELAC1, FGF17, DNAJB12, FAM110D, DNM1, HTR6, NUP88, NOP56, ZNF79, LGALS14, PTPN1, PLAAT2, HTR1A, GRM4, GABRG3, TNFRSF25, CLCN1, TBX6, ABCD1, AGFG2, VSX1, IGHG1, TCP11L1,
MUL1, NAA35, TFAP4, CLDN11, NT5M, CEP63, CLDN9, AMELY, CEMP1, SCNN1D, ATP2B3, COL13A1, CRX, GK3, NRP2, SEMA4G, PLCB2, INE1, CIDEC, HUS1, ALX3, NPAS1, SQSTM1, POU3F1, LHX5,
KSR1, KCNQ4, CST8, F2RL3, CCNB2, CA5BP1, PVT1, BEST1, DGKQ, SLC12A4, FBXL8, GLP1R, TDRD3, RNF14, CRTC1, CYP2A7P1, MPV17, SLC18A3, TRPM3, AMHR2, GIPR, PTCH2, TMCO1, COA7, SPTBN4,
GYG1, SLC66A1, KCNIP2, GPN2, NECTIN1, TOM1L2, ESPN, PRKACG, CENPN, PCDHA5, PADI1, CDC20, DXO, PRR34, CFAP70, KAT8, BTNL3, OBSCN, STAMBP, DOCK6, TIMM9, MVP, COL6A1, SSTR5, CAMK4,
EDA2R, WNT16, MBTPS2, CZIB, LOC100288594, RASA3, CEACAM3, AP4S1, CDC25C, ANXA2P3, PDE11A, SLC35D2, CRADD, KCNC4, PRDM16, HTR5A, COL4A1, SLC30A5, EFCAB6, GEMIN6, H3C3, HTRA2, JAK3, MAP3K10, WNT1,
SORBS1, MYBPC3, STK11, AZI2, AVPR2, TPSD1, RGS11, TNXB, CHRNE, LILRB3, LRCH4, GNB3, YBX3, C22orf31, ART1, FAM66D, NGB, STMN1, HERC4, LGALS13, PROP1, LINC01565, PDZD7, CYTH3, CACNA1F,
SSX5, NRL, MADCAM1, PTTG3P, ZBP1, CDC42EP2, GSTT4, AQP7, LOC730227, NAALADL1, PNPLA2, CACNG4, CCKAR, ECE2, MRM1, ABCC8, TRPM8, RUNX2, EIF5A2, FGF23, ITPA, IHH, VWA7, PSMD4, RHO,
TMLHE, POPDC2, INSRR, GFPT1, SLC6A7, AQP6, MFAP3, SFRP5, CROCCP3, PKD2L1, WDR55, RNF113A, COPB2, RBBP9, MTNR1B, CINP, ABCG4, PGAM1, CDKL5, C11orf16, TRADD, EDC3, FOXL1, GFER, GFRA3,
GAST, PIGO, LIPE, CBLB, ABCB11, ANXA2P1, KLHL1, OR2H2, SCN1B, OR7E156P, PIK3C3, TEX13B, MLX, SNAPC5, MPI, SSTR1, IL1RAPL1, MOS, GRIP2, OR1F2P, TP53TG5, NCR2, DHRS12, GRK2, PDE6G

Set: RIOK3 knockdown 96h HA1E
